# BRD-K13094524_PFI-1_PC3_24_h_1.11_um

Organism: Homo sapiens
Source: Harmonizome dataset LINCS L1000 CMAP Signatures of Differentially Expressed Genes for Small Molecules
Set type: small molecule perturbation
Association: gene-small molecule associations by differential expression of gene following small molecule perturbation
Measurement: gene expression by L1000 assay

Increased expression (49):
1060P11.3, ACOT7, AKIRIN1, ATF3, C6orf62, CCDC85B, CCDC92, CDKN1A, CIRBP, CYBA, DNAJC6, EFNB2, ENPP1, ENTPD4, FKBP1B, FOLR1, GABARAPL1, GABRP, GRN, GSTZ1, H1-2, H2AC6, H2BC12, H2BC12L, H2BC21,
H2BC5, H2BC7, KLF4, MAMLD1, MMP1, MYBL1, NFATC3, NR4A3, OAT, PAN2, PCDH9, PEG10, PROM1, PTN, RGS2, SDC2, SIK1, SLC25A14, SMC1A, STK26, TPD52L1, TSPAN13, UBE2S, VCL

Decreased expression (66):
A2M ABLIM1 AEBP1 ALDH1A3 AQP1 ARHGDIB ARHGEF3 BST2 C1R C1S C3 CA12 CD163 CFI CILP CLEC2B COL3A1 COLEC12 CPE CRYBG1 CXCL14 DPYSL3 ELK3 FAS FBLN1
GIMAP6 GPATCH8 HOPX IFI16 IGFBP3 IGFBP5 JADE2 KRT18 LAPTM5 LEF1 LMO2 LSM5 MAPK13 MCUB MELK MGP MPZL2 MXRA5 PBX1 PDGFD PLAAT4 POSTN PRKCH PTGIS RAD23B
RGS5 S100A2 S100A4 SAMSN1 SCNN1A SLC1A3 SMARCC1 SORL1 SPARCL1 SPINK1 SPRY1 TACSTD2 THBS2 TM4SF1 TMEM204 ZFPM2
